Organism: Homo sapiens
Source: Harmonizome dataset Tahoe Therapeutics Tahoe 100M Perturbation Atlas
Set type: drug perturbation
Association: gene-drug perturbation associations by differential expression of gene following drug perturbation
Measurement: gene expression by RNA-seq

Increased expression (100):
EGFR, NDRG1, CYP24A1, THSD4, SEMA3C, IGFBP3, ITGB1, LAMC2, FAM13A, FNDC3B, ERRFI1, TSC22D2, PHLDA1, GPRC5A, UBA6, MCL1, STC1, PITPNC1, GSK3B, ANKRD12, GBE1, OSMR, CXCL8, NGLY1, KCNMA1,
CDCP1, PDLIM5, PTPN12, LANCL2, MSN, ARRDC3, CEACAM5, EGR1, IGFBP5, NFKB1, RAB27B, PDE8A, TNFAIP8, KMT2E, MAP3K20, ELL2, SHANK2, CEMIP, P4HA1, KRT18, CSNK1A1, SCEL, SLCO4A1, RCOR1, AREG,
IMMP2L, ADAM17, ATP13A3, VCL, ACSL3, CCNL1, NFAT5, FBXL5, PCBP2, CPE, VEGFC, IFI6, TPM4, SNX9, AKAP12, POTEF, ATP2B1, ACTR3, CSNK1E, CTNND1, APLP2, NDUFV2, CEACAM6, ESCO1, MYO1E,
SEPTIN10, BAIAP2L1, RABGEF1, RNF149, AMOTL1, KMT5B, TRIP12, TPM3, SETD5, SMTN, GRB10, ASPH, BCAR3, ACTN1, ELF3, SDC1, SMAD4, NUP58, DOCK5, DUSP5, PLAUR, KMT2D, TMEM45B, ADAM10, SPAG9

Decreased expression (100):
- TPT1 (tumor protein, translationally-controlled 1)
- HSPA5 (heat shock protein family A (Hsp70) member 5)
- GAPDH (glyceraldehyde-3-phosphate dehydrogenase)
- TMSB10 (thymosin beta 10)
- H1-0 (H1.0 linker histone)
- TXNRD1 (thioredoxin reductase 1)
- RPLP1 (ribosomal protein lateral stalk subunit P1)
- LOC112694756 (uncharaterized LOC112694756)
- HDLBP (high density lipoprotein binding protein)
- CAV1 (caveolin 1)
- PTMA (prothymosin alpha)
- RPL35A (ribosomal protein L35a)
- AKR1C1 (aldo-keto reductase family 1 member C1)
- LAMB3 (laminin subunit beta 3)
- MT2A (metallothionein 2A)
- ANKRD10 (ankyrin repeat domain 10)
- CANX (calnexin)
- RPS24 (ribosomal protein S24)
- ERO1A (endoplasmic reticulum oxidoreductase 1 alpha)
- S100P (S100 calcium binding protein P)
- FTL (ferritin light chain)
- RPLP0 (ribosomal protein lateral stalk subunit P0)
- AHNAK (AHNAK nucleoprotein)
- RPS8 (ribosomal protein S8)
- RPL34 (ribosomal protein L34)
- ANXA2 (annexin A2)
- EIF1 (eukaryotic translation initiation factor 1)
- HBP1 (HMG-box transcription factor 1)
- KDM3A (lysine demethylase 3A)
- DNAJC3 (DnaJ heat shock protein family (Hsp40) member C3)
- AGO2 (argonaute RISC catalytic component 2)
- SLC7A11 (solute carrier family 7 member 11)
- INTS6 (integrator complex subunit 6)
- NAMPT (nicotinamide phosphoribosyltransferase)
- ARIH1 (ariadne RBR E3 ubiquitin protein ligase 1)
- OGA (O-GlcNAcase)
- EMP1 (epithelial membrane protein 1)
- RAD21 (RAD21 cohesin complex component)
- RPL4 (ribosomal protein L4)
- MGST1 (microsomal glutathione S-transferase 1)
- PPFIA1 (PPFI scaffold protein A1)
- SLC38A1 (solute carrier family 38 member 1)
- ABLIM1 (actin binding LIM protein 1)
- RPS3 (ribosomal protein S3)
- TMTC2 (transmembrane O-mannosyltransferase targeting cadherins 2)
- PGK1 (phosphoglycerate kinase 1)
- ASH1L (ASH1 like histone lysine methyltransferase)
- UVRAG (UV radiation resistance associated)
- TKT (transketolase)
- DSCAM (DS cell adhesion molecule)
- RPS25 (ribosomal protein S25)
- B2M (beta-2-microglobulin)
- TAF1D (TATA-box binding protein associated factor, RNA polymerase I subunit D)
- ATP1A4 (ATPase Na+/K+ transporting subunit alpha 4)
- SPDYA (speedy/RINGO cell cycle regulator family member A)
- GM2A (ganglioside GM2 activator)
- UGDH (UDP-glucose 6-dehydrogenase)
- RPL31 (ribosomal protein L31)
- RPS27A (ribosomal protein S27a)
- GOLGB1 (golgin B1)
- ANKLE2 (ankyrin repeat and LEM domain containing 2)
- ARL6IP1 (ARL6 interacting reticulophagy regulator 1)
- ARF1 (ARF GTPase 1)
- RAB7A (RAB7A, member RAS oncogene family)
- DDX17 (DEAD-box helicase 17)
- LRP1B (LDL receptor related protein 1B)
- RPL11 (ribosomal protein L11)
- RPL19 (ribosomal protein L19)
- SLC9D1 (solute carrier family 9 member D1)
- RICTOR (RPTOR independent companion of MTOR complex 2)
- SOD2 (superoxide dismutase 2)
- BIRC3 (baculoviral IAP repeat containing 3)
- RAB1A (RAB1A, member RAS oncogene family)
- RBM39 (RNA binding motif protein 39)
- DENND4A (DENN domain containing 4A)
- SF3B2 (splicing factor 3b subunit 2)
- RPL7 (ribosomal protein L7)
- ANKHD1 (ankyrin repeat and KH domain containing 1)
- SEC61G (SEC61 translocon subunit gamma)
- DDX5 (DEAD-box helicase 5)
- RPL30 (ribosomal protein L30)
- RPL8 (ribosomal protein L8)
- RPS23 (ribosomal protein S23)
- RPL37A (ribosomal protein L37a)
- PJA2 (praja ring finger ubiquitin ligase 2)
- RSL1D1 (ribosomal L1 domain containing 1)
- RERE (arginine-glutamic acid dipeptide repeats)
- RACK1 (receptor for activated C kinase 1)
- ARFGEF2 (ARF guanine nucleotide exchange factor 2)
- HNRNPU (heterogeneous nuclear ribonucleoprotein U)
- CEP350 (centrosomal protein 350)
- EGLN3 (egl-9 family hypoxia inducible factor 3)
- SEMA4B (semaphorin 4B)
- NAP1L1 (nucleosome assembly protein 1 like 1)
- PTGS2 (prostaglandin-endoperoxide synthase 2)
- RNF169 (ring finger protein 169)
- HNRNPH1 (heterogeneous nuclear ribonucleoprotein H1)
- SQSTM1 (sequestosome 1)
- KANSL1 (KAT8 regulatory NSL complex subunit 1)
- RPL26 (ribosomal protein L26)

Set: Econazole_NCI-H1573
Econazole perturbation in NCI-H1573 cell line (Tahoe Therapeutics)
